Organism: Homo sapiens
Source: ChEA3 benchmark signatures
Content: genes that go up after a single transcription factor is knocked out, knocked down or overexpressed (GEO study)

Genes (522):
A2M, ACADVL, ACIN1, ACLY, ACSL1, ACTB, ACTG1, ACTN4, ACTR1A, ACTR2, ACTR3, ADD1, AEBP1, AEN, AFF4, AFG3L2, AHNAK, AKAP8L, AKT1, ALCAM, ALDOA, ANKLE2, ANKRD11, ANKRD28, ANKRD52,
ANXA2, ANXA5, AP2A1, AP2B1, AP2M1, AP3D1, ARCN1, ARF1, ARHGDIA, ARHGEF12, ARL4C, ARMC9, ARPC1B, ATN1, ATP10A, ATP1A1, ATP2A2, ATP5F1B, ATP6V0C, ATP6V1B2, ATXN2L, AUP1, BAG6, BAHCC1, BCLAF1,
BHLHE41, BRD2, BTG1, CABLES1, CALM1, CAP1, CAPN1, CAPN2, CAPRIN1, CASC3, CAVIN1, CBX6, CCT3, CCT5, CCT7, CD109, CD44, CDH19, CDK2, CDK4, CDV3, CERK, CFL1, CGGBP1, CHD3,
CHD4, CHMP1B, CHPF, CIC, CLCN7, CLIP1, CLPTM1, CLSTN1, CLTC, CLUH, CNBP, CNOT1, COL11A1, COL4A2, COPA, CPEB2, CREBBP, CS, CSDE1, CSNK1D, CTNNA1, CTNNB1, CTTN, CYB561A3, CYB5R3,
CYP2U1, CYSLTR2, CYTH2, DAG1, DAPK3, DCTN1, DDB1, DDR1, DDX17, DDX24, DDX39B, DDX3X, DDX42, DDX5, DHCR24, DHX15, DHX9, DIP2B, DNAJA1, DNAJA4, DNM2, DUSP4, DVL3, DYNC1H1, DYNC1LI2,
EEF1A1, EEF1D, EEF2, EIF3B, EIF3C, EIF3CL, EIF3D, EIF3L, EIF4A1, EIF4A2, EIF4B, EIF4G1, EIF4G2, EIF4H, EIF5, EIF5A, EIF6, ELOF1, ENO1, EP300, EPB41L2, EPB41L3, EPN1, ERBB3, ETS1,
EWSR1, EXOC7, FAM168B, FAM53B, FAT1, FBRS, FBXO32, FBXW5, FDFT1, FLII, FLNA, FN1, FTH1, FURIN, FUS, G3BP1, GAPDH, GBF1, GDI2, GIPC1, GIT1, GNAS, GNB1, GNB2, GPAT4,
GPNMB, GPRC5B, GSN, GSPT1, GTF2I, HCFC1, HDAC4, HDGF, HDLBP, HERC2, HERC3, HES6, HGS, HLA-B, HLA-E, HMG20B, HMGXB3, HNRNPA1, HNRNPA2B1, HNRNPAB, HNRNPD, HNRNPDL, HNRNPF, HNRNPH1, HNRNPK,
HNRNPL, HNRNPM, HNRNPU, HNRNPUL1, HOXB13, HSP90AA1, HSP90AB1, HSPA1A, HSPA8, HSPA9, HSPB1, HSPD1, HSPG2, HSPH1, ICMT, ID2, IGSF3, ILF3, INF2, INPPL1, IP6K1, IQCE, IQGAP1, IRF2BP2, IRF4,
IRS2, IST1, ITGB1, ITPKB, JAK1, KCTD15, KIF1C, KIT, KLHL21, L1CAM, LAMP1, LARP1, LASP1, LDHA, LENG8, LMNA, LPIN1, LRP10, LRPPRC, LRRC59, LYPD1, LYST, LZTS2, MAF, MAFB,
MAP2K2, MAP4, MAP7D1, MAPK1, MARCKS, MARCKSL1, MAT2A, MATR3, MAZ, MCC, MCM3, MCM3AP, MDM2, MECP2, MED15, MFSD12, MGAT4B, MICAL1, MIMS2, MLPH, MMP14, MORF4L1, MPRIP, MSN, MT-ATP6,
MT-CO1, MT-CO2, MT-CO3, MT-CYB, MT-ND2, MT-ND3, MT-ND4, MT-ND4L, MT-ND5, MT-ND6, MTATP6P1, MTCH1, MTPN, MYH9, MYO10, MYO1E, MYO5A, MYO9B, MYOF, NAB2, NACA, NAMPT, NAP1L1, NAV2, NCK2,
NCKAP1, NCOA4, NCOR2, NCS1, NES, NFIX, NOC2L, NONO, NOP53, NPM1, NPPC, NUCLEOLIN, NUDT4, NUMA1, NUP188, NUP98, NXF1, OCA2, PABPC1, PAFAH1B1, PAPOLA, PAPSS1, PARVA, PAX3, PCBP2,
PCDH20, PCDHGC3, PDCD6IP, PEBP1, PFN1, PHACTR1, PHLDA1, PHLDA3, PIEZO1, PIK3R2, PITPNA, PKM, PLEC, PLEKHB2, PLEKHM2, PLOD3, PLP1, PLPPR3, PLXNA1, PLXNB2, POLR2A, PPIA, PPP1CB, PPP2R1A, PPP6R1,
PRKAR1A, PRKDC, PRPF8, PRRC2A, PRRC2C, PRUNE2, PTBP1, PTEN, PTMA, PTOV1, PTPRM, PTTG1IP, PUF60, PUM2, PYGB, QKI, RAB14, RAB1B, RAB32, RAB5C, RAB7A, RABL6, RACK1, RALY, RAP2B,
RBM5, RBMS1, RELA, REPIN1, RIPOR1, RNASE1, RNF40, RNPS1, RPL11, RPL13A, RPL15, RPL23A, RPL28, RPL4, RPL6, RPL7A, RPLP0, RPLP1, RPS2, RPS6, RPSA, RRBP1, RTN4, RUNX1, SAFB,
SAMD4B, SBF1, SBNO2, SCAF1, SCARF2, SCRIB, SDHA, SEC16A, SEC24C, SEC31A, SELENON, SEMA6A, SEPTIN6, SEPTIN9, SET, SF3A1, SF3B1, SF3B2, SFPQ, SGK1, SH3PXD2B, SLC22A5, SLC25A3, SLC39A6, SLC3A2,
SLC4A2, SLC6A4, SLC6A8, SLC71A2, SLC7A5, SMARCA4, SMG1, SMG5, SMG7, SNAI2, SNRNP200, SNRNP70, SON, SORBS1, SORT1, SOX10, SOX4, SPAG9, SPHK1, SPTAN1, SPTBN1, SQSTM1, SRPRA, SRRM2, ST13,
ST3GAL4, STIP1, STXBP1, SUPT5H, SUPT6H, SZRD1, TAGLN2, TANC1, TBC1D16, TBC1D9B, TBX2, TCF25, TCP1, TERT, TFAP2A, TGOLN2, TIMP2, TIMP3, TLE1, TLE5, TLN1, TMEM259, TNFRSF10B, TNFRSF14, TNPO1,
TNRC18, TOM1, TOMM20, TPI1, TPM3, TRIB2, TRIM28, TRIO, TTYH3, TUBA1A, TUBB2A, TUBB3, TYR, U2AF2, UAP1L1, UBA1, UBB, UBC, UBE2D3, UBE2Z, UBQLN1, UBR4, UNC45A, UPF1, UQCRC1,
USP22, UTRN, VARS1, VCP, VDAC1, VIM, WASH5P, WDR1, WHRN, WNK1, XRCC5, XRCC6, YBX1, YWHAB, YWHAE, YWHAQ, ZCCHC14, ZEB2, ZFAND5, ZFR, ZMAT3, ZMIZ1

Experiment: MITF KD H3A HUMAN GSE61966 RNASEQ UP
